Organism: Homo sapiens
Source: Harmonizome dataset Carcinogenome Chemical Perturbation Carcinogenicity Signatures
Set type: small molecule perturbation
Association: gene-small molecule perturbation associations by differential expression of gene following small molecule perturbation
Measurement: gene expression by L1000 assay

Increased expression (62):
- ABHD6 (abhydrolase domain containing 6, acylglycerol lipase)
- FHL2 (four and a half LIM domains 2)
- E2F2 (E2F transcription factor 2)
- NUCB2 (nucleobindin 2)
- CXCR4 (C-X-C motif chemokine receptor 4)
- DUSP4 (dual specificity phosphatase 4)
- ATP6AP1 (ATPase H+ transporting accessory protein 1)
- MLLT11 (MLLT11 transcription factor 7 cofactor)
- GLRX (glutaredoxin)
- CCL2 (C-C motif chemokine ligand 2)
- LRP10 (LDL receptor related protein 10)
- CBARP (CACN subunit beta associated regulatory protein)
- IER3 (immediate early response 3)
- ASB9 (ankyrin repeat and SOCS box containing 9)
- SUSD5 (sushi domain containing 5)
- H1-1 (H1.1 linker histone, cluster member)
- ANGPTL8 (angiopoietin like 8)
- S100A4 (S100 calcium binding protein A4)
- TMEM41B (transmembrane protein 41B)
- RPN1 (ribophorin I)
- KLRC3 (killer cell lectin like receptor C3)
- PSMD11 (proteasome 26S subunit, non-ATPase 11)
- SYNC (syncoilin, intermediate filament protein)
- EMC10 (ER membrane protein complex subunit 10)
- FDFT1 (farnesyl-diphosphate farnesyltransferase 1)
- YTHDF1 (YTH N6-methyladenosine RNA binding protein F1)
- TAF13 (TATA-box binding protein associated factor 13)
- HGSNAT (heparan-alpha-glucosaminide N-acetyltransferase)
- ZBTB35 (zinc finger and BTB domain containing 35)
- TNFRSF10D (TNF receptor superfamily member 10d)
- CALU (calumenin)
- PHF14 (PHD finger protein 14)
- RAG2 (recombination activating 2)
- FBXO11 (F-box protein 11)
- FAM50A (family with sequence similarity 50 member A)
- FKBP14 (FKBP prolyl isomerase 14)
- DPY19L1 (dpy-19 like C-mannosyltransferase 1)
- DHRS2 (dehydrogenase/reductase 2)
- GPR68 (G protein-coupled receptor 68)
- MMRN1 (multimerin 1)
- SERPINE1 (serpin family E member 1)
- QRICH1 (glutamine rich 1)
- CCR8 (C-C motif chemokine receptor 8)
- ZNRF2 (zinc and ring finger 2)
- EPN2 (epsin 2)
- MKNK1 (MAPK interacting serine/threonine kinase 1)
- EOGT (EGF domain specific O-linked N-acetylglucosamine transferase)
- ACTA1 (actin alpha 1, skeletal muscle)
- SEC24D (SEC24 homolog D, COPII component)
- KLHDC2 (kelch domain containing 2)
- INPP4B (inositol polyphosphate-4-phosphatase type II B)
- ZNF254 (zinc finger protein 254)
- GNAI2 (G protein subunit alpha i2)
- DENND5B (DENN domain containing 5B)
- SQSTM1 (sequestosome 1)
- NCK2 (NCK adaptor protein 2)
- BRDT (bromodomain testis associated)
- ITGB5 (integrin subunit beta 5)
- HOXD10 (homeobox D10)
- FBXO24 (F-box protein 24)
- HOXA11 (homeobox A11)
- PROCR (protein C receptor)

Decreased expression (69):
TIMM9 RGS2 CDK4 BID DCK COG2 GADD45B ADRB2 PSMG1 ACTR10 MAPKAPK3 FZD7 CNIH1 TIMM10 TSC22D3 SCD5 TREM1 RXYLT1 NLRP2B HERC6 ARL2 NFIL3 ATP5PO HSD17B10 LYRM4
AP5M1 PDSS1 POLA2 CIAPIN1 MEFV DAPL1 RPS5 LYSET HSD17B11 EAPP ADPRM SMYD5 POLE2 VIPAS39 APIP SRBD1 ARID4A BZW2 ZNHIT6 ANAPC15 PALB2 ZNF528 NDUFB5 EIF1B APH1A
SLC5A6 ZNF274 CYP20A1 PNO1 THAP12 AP3M2 METTL1 RPP40 LOC124907090 RPL36 EIF2B2 TRAPPC2L TLE1 ZNF134 NUTF2 OXCT1 SDHAF3 MYNN MRPS33

Gene set: CRCGN016_MCF10A.WT.HP_24H:P02
chlormadinone acetate 33.04 um perturbation at 24 h in MCF10A.WT.HP (Carcinogenome)
